AA-56-DV95_10uM
Homo sapiens, Harmonizome dataset NIBR DRUG-seq U2OS MoA Box Gene Expression Profiles

Dose=10uM (Novartis)

Set type: drug perturbation
Association: gene-drug perturbation associations by differential expression of gene following drug perturbation
Measurement: gene expression by RNA-seq

Increased expression (76):
EIF4EBP1, RPS9, POLR2G, C19orf33, RPL41, FAU, ECI1, MT1E, GAPDH, PHPT1, MZT2B, ATF4, RPLP1, COX6A1, COX5B, GPX1, NME1, UQCR10, MT2A, RPL31, RPL18A, RPLP2, IL18, S100A6, SLC1A5,
TUBA1C, MRPL52, PYCR1, COX8A, LGALS1, MRPL13, SELENOM, TSPO, FTL, ELOB, RPS15, COX6B1, TUBB, LBHD1, CDC20, UPP1, TIMP1, NDUFB11, S100A9, C1orf122, HAX1, S100A11, C12orf57, BLVRB, POLR2L,
RPS27, MRPL51, SERF2, NUPR1, SSR4, GSTP1, RPL38, RPS2, ASNS, TMA7, NAXE, TUBA1B, CCNI, KRT18, IFITM3, TUBB4B, PFDN2, APRT, RHOG, CIAO2B, ATP5MF, NDUFA2, LHFPL3, ASS1, NDUFS6,
TMEM219

Decreased expression (14):
- CLPTM1L (CLPTM1 like)
- TGM2 (transglutaminase 2)
- PMEPA1 (prostate transmembrane protein, androgen induced 1)
- ID1 (inhibitor of DNA binding 1)
- PDXK (pyridoxal kinase)
- EPHB2 (EPH receptor B2)
- TPM1 (tropomyosin 1)
- PSMD2 (proteasome 26S subunit ubiquitin receptor, non-ATPase 2)
- SERPINE1 (serpin family E member 1)
- FN1 (fibronectin 1)
- THAP8 (THAP domain containing 8)
- TBC1D2 (TBC1 domain family member 2)
- CAV1 (caveolin 1)
- ACTG1 (actin gamma 1)
